# Cell-essential genes from a targeted transcription factor screen in THP-1

Organism: Homo sapiens
Source: BioGRID ORCS
Library: CRISPRn Targeted Transcription Factor Domain Library (Vakoc, 2018) (CRISPRn, knockout, Cas9)
Format: Pool, negative selection
Genes scored: 1427
Analysis: Log2 Fold Change (L2FC)
Hit criterion: Score.1 (CRISPR Score (CS)) < -1.5
Study: Tarumoto Y (2018), PMID 29526696

this is not a genome-wide screen; the authors screened a targeted transcription factor domain library in AML versus non-AML cells

Hits (79):
- MYB (MYB proto-oncogene, transcription factor): CRISPR Score (CS) -8.25
- MYC (MYC proto-oncogene, bHLH transcription factor): CRISPR Score (CS) -7.95
- TTF1 (transcription termination factor 1): CRISPR Score (CS) -7.75
- CTCF (CCCTC-binding factor): CRISPR Score (CS) -7.17
- IRF8 (interferon regulatory factor 8): CRISPR Score (CS) -7.14
- THAP12 (THAP domain containing 12): CRISPR Score (CS) -7.01
- SRF (serum response factor): CRISPR Score (CS) -6.69
- CEBPA (CCAAT enhancer binding protein alpha): CRISPR Score (CS) -6.28
- SPI1 (Spi-1 proto-oncogene): CRISPR Score (CS) -6.23
- YY1 (YY1 transcription factor): CRISPR Score (CS) -6.2
- SP1 (Sp1 transcription factor): CRISPR Score (CS) -6
- TERF2 (telomeric repeat binding factor 2): CRISPR Score (CS) -5.97
- ZBTB17 (zinc finger and BTB domain containing 17): CRISPR Score (CS) -5.88
- MEF2D (myocyte enhancer factor 2D): CRISPR Score (CS) -5.82
- NFYC (nuclear transcription factor Y subunit gamma): CRISPR Score (CS) -5.74
- THAP11 (THAP domain containing 11): CRISPR Score (CS) -5.44
- NFYA (nuclear transcription factor Y subunit alpha): CRISPR Score (CS) -5.33
- CBFB (core-binding factor subunit beta): CRISPR Score (CS) -5.19
- NRF1 (nuclear respiratory factor 1): CRISPR Score (CS) -5.18
- IKZF1 (IKAROS family zinc finger 1): CRISPR Score (CS) -5.14
- ZFP69B (ZFP69 zinc finger protein B): CRISPR Score (CS) -4.95
- MAX (MYC associated transcriptional regulator X): CRISPR Score (CS) -4.9
- CDC5L (cell division cycle 5 like): CRISPR Score (CS) -4.85
- ZFP64 (ZFP64 zinc finger protein): CRISPR Score (CS) -4.81
- HINFP (histone H4 transcription factor): CRISPR Score (CS) -4.77
- FLI1 (Fli-1 proto-oncogene, ETS transcription factor): CRISPR Score (CS) -4.74
- ZPR1 (ZPR1 zinc finger): CRISPR Score (CS) -4.73
- SNAPC4 (small nuclear RNA activating complex polypeptide 4): CRISPR Score (CS) -4.67
- TFDP1 (transcription factor Dp-1): CRISPR Score (CS) -4.61
- YBX1 (Y-box binding protein 1): CRISPR Score (CS) -4.51
- ZBTB11 (zinc finger and BTB domain containing 11): CRISPR Score (CS) -4.37
- ZFP69 (ZFP69 zinc finger protein): CRISPR Score (CS) -4.31
- TFAM (transcription factor A, mitochondrial): CRISPR Score (CS) -4.29
- GABPA (GA binding protein transcription factor subunit alpha): CRISPR Score (CS) -3.94
- MYBL2 (MYB proto-oncogene like 2): CRISPR Score (CS) -3.83
- E2F1 (E2F transcription factor 1): CRISPR Score (CS) -3.82
- CERS2 (ceramide synthase 2): CRISPR Score (CS) -3.77
- ZNF335 (zinc finger protein 335): CRISPR Score (CS) -3.66
- ZNF684 (zinc finger protein 684): CRISPR Score (CS) -3.64
- GFI1 (growth factor independent 1 transcriptional repressor): CRISPR Score (CS) -3.63
- ZNF207 (zinc finger protein 207): CRISPR Score (CS) -3.61
- SETDB1 (SET domain bifurcated histone lysine methyltransferase 1): CRISPR Score (CS) -3.55
- TOX4 (TOX high mobility group box family member 4): CRISPR Score (CS) -3.46
- MYCL (MYCL proto-oncogene, bHLH transcription factor): CRISPR Score (CS) -3.39
- ZNF143 (zinc finger protein 143): CRISPR Score (CS) -3.26
- CEBPZ (CCAAT enhancer binding protein zeta): CRISPR Score (CS) -3.11
- REST (RE1 silencing transcription factor): CRISPR Score (CS) -3.09
- AHR (aryl hydrocarbon receptor): CRISPR Score (CS) -2.99
- MEF2C (myocyte enhancer factor 2C): CRISPR Score (CS) -2.91
- HMGB1 (high mobility group box 1): CRISPR Score (CS) -2.75
- MTF1 (metal regulatory transcription factor 1): CRISPR Score (CS) -2.72
- ZNF407 (zinc finger protein 407): CRISPR Score (CS) -2.71
- UBTF (upstream binding transcription factor): CRISPR Score (CS) -2.7
- ZEB2 (zinc finger E-box binding homeobox 2): CRISPR Score (CS) -2.66
- NFYB (nuclear transcription factor Y subunit beta): CRISPR Score (CS) -2.49
- ZZZ3 (zinc finger ZZ-type containing 3): CRISPR Score (CS) -2.44
- DNAJC2 (DnaJ heat shock protein family (Hsp40) member C2): CRISPR Score (CS) -2.42
- PIAS4 (protein inhibitor of activated STAT 4): CRISPR Score (CS) -2.24
- FOXD4L1 (forkhead box D4 like 1): CRISPR Score (CS) -2.17
- ATF4 (activating transcription factor 4): CRISPR Score (CS) -2.16
- MBD1 (methyl-CpG binding domain protein 1): CRISPR Score (CS) -2.11
- SP3 (Sp3 transcription factor): CRISPR Score (CS) -2.02
- GTF3A (general transcription factor IIIA): CRISPR Score (CS) -1.96
- RUNX2 (RUNX family transcription factor 2): CRISPR Score (CS) -1.96
- ZNF574 (zinc finger protein 574): CRISPR Score (CS) -1.93
- ARNT (aryl hydrocarbon receptor nuclear translocator): CRISPR Score (CS) -1.87
- FOXD4L6 (forkhead box D4 like 6): CRISPR Score (CS) -1.86
- FOXD4L5 (forkhead box D4 like 5): CRISPR Score (CS) -1.85
- FOXK1 (forkhead box K1): CRISPR Score (CS) -1.75
- E4F1 (E4F transcription factor 1): CRISPR Score (CS) -1.72
- KLF16 (KLF transcription factor 16): CRISPR Score (CS) -1.71
- PRDM15 (PR/SET domain 15): CRISPR Score (CS) -1.65
- ZNF691 (zinc finger protein 691): CRISPR Score (CS) -1.64
- RUNX1 (RUNX family transcription factor 1): CRISPR Score (CS) -1.64
- SMARCE1 (SWI/SNF related BAF chromatin remodeling complex subunit E1): CRISPR Score (CS) -1.61
- TFAP4 (transcription factor AP-4): CRISPR Score (CS) -1.59
- ARID2 (AT-rich interaction domain 2): CRISPR Score (CS) -1.57
- ZNF410 (zinc finger protein 410): CRISPR Score (CS) -1.53
- ZBTB35 (zinc finger and BTB domain containing 35): CRISPR Score (CS) -1.51

Cells: THP-1 (Monocytic Leukemia Cell Line)
Setup: Timecourse, 12 Doublings
Phenotype: cell proliferation
